Sema plxna nrp carriers variant, PMC6370916 (Table1)
Homo sapiens, Enrichr library Table Mining of CRISPR Studies

Study: PMC6370916
Set type: hits from tables of published CRISPR screens

Genes (12):
NRP2, PLXNA1, PLXNA2, PLXNA3, PLXNA4, SEMA3A, SEMA3B, SEMA3C, SEMA3D, SEMA3E, SEMA3F, SEMA3G
